Set: 3-Methylcholanthrene-300 mg/kg in CMC-Rat-Liver-1d
Species: Rattus norvegicus
Database: Enrichr library DrugMatrix
Set type: genes differentially expressed in rat or human cells and tissues after a compound
Resource: https://ntp.niehs.nih.gov/drugmatrix/

Up-regulated or higher (299):
Rack1, Cyp2c6, Oaf, Smpd1, Igsf11, Tnf, Shmt2, Lsr, Ebpl, Sptbn1, Mrps5, Pgrmc2, Lcat, Adipor2, Rnh1, Cyp51, Srsf11, Erp29, Ybx1, Retsat, Plpp3, Maob, Ugt2b15, Hand1, Cxxc5,
Pmvk, Fgb, Prkab1, Popdc2, Sult1e1, Mrpl15, Ppp4r3a, Gfm1, Chka, Rhoa, Macroh2a1, Swi5, Myh9, Dapk1, Smad5, Zfp36l1, Pdia3, Npm1, LOC498277, Mst1, Acox1, Psma1, Tfrc, Canx, Serpini2,
Ces1c, Cyp2c11, Brd2, Reep6, Cd14, Uso1, Osgin1, Wbp2, Selenow, Tmed10, Tfg, Alad, Pld2, Fth1, Arf4, Gjb1, Fam162a, Dynll2, Dusp7, Ctss, Pfdn1, Abcb11, Psmc5, Adora3, Ca5a,
Sult1a1, Adh1c, Acaa1b, Pdia4, Perp, Inhbe, Psma6, Hibadh, Nlgn2, Aox1, Apoa1, Ndufs7, Mpst, Sod1, Banf1, Hmga2, Gnpnat1, Pts, Tuba1b, Akr1c14, Slc25a20, Cebpa, Ephx1, Slc22a18, Vps51,
Cyp1a1, Adi1, Myo9b, Gstm1, Gsta3, Ang, Nsdhl, Eif5b-ps1, Sccpdh, Thada, Pgk1, Furin, Maf, Rpl29, Acsl4, Nqo1, Srsf5, Cox5a, Dcxr, Hsd17b12, Rab11b, Fkbp1a, Tmem97, Ceacam1, Tat, Calm3,
Lrp1, Sult2a1, Pnp, RGD1561181, Tst, Zfhx4, Kynu, Gsta2, Selenoi, Tacr1, Hpn, Ppp2r1b, Clec4f, Abhd14b, Map3k12, Rpl32, Atp5po, Ergic1, Icam1, Ppp3ca, Ltbp4, Fmo5, Hspe1, Araf, Kdelr1,
Cdc42, Crem, Hsd3b7, Ndufb10, Grpel1, Pecr, Egfr, Slc25a3, Foxa3, Kmt2b, Kcna2, Amacr, Hmgcs1, Acta2, Copg1, Slc27a2, RGD1565157, Orm1, Arf5, Rps10, Srd5a2, Abcc6, Pbld1, Acsl1, Sc5d,
Fads1, Slc6a13, LOC120102456, P4hb, Afg3l2, Ldha, Ppif, Pgam1, Apoe, Ddx6, Rad23b, CES5, Dusp2, Cyp1a2, Ebp, Atp5mc2, Fah, Csad, Lyve1, Lypla2, Fmo3, Faap24, Mgat3, Eci3, Cideb,
Hectd1, Apoa2, F5, Cth, Idi1, Mmp2, UGT1A6, Selenbp1, Asxl1, Tbce, Scarb1, Prodh2, Nptxr, Gstt3, Cyp3a23-3a1, Fabp1, Slc25a10, Dmgdh, Ddc, Clpx, Csrp1, SULT1C1, Urod, Serpina3m, Pcyt1a,
Galnt11, Napa, Srrm2, Ctsc, Psmb7, Apoa5, Akap4, Sec31a, Glod5, Eif4e2, Copz1, Med1, Capn15, Pdk2, Col18a1, Scn4a, Pabir1, Sigmar1, Pgrmc1, Avpr1a, Ghdc, Cpd, Plg, Olig1, Selenof,
Cfl1, Xylb, Pon1, Bckdhb, Bri3, Me1, Akr1d1, Atp5pb, Ephx2, Nedd8, Msmo1, Ctsd, Proc, Cyp2a2, C4bpb, Gckr, Tmem14c, Rdh11, Upb1, Gc, Clcn1, Mif, Rpsa, C3, Nfe2l2,
Slc25a25, Msl2, Dhtkd1, Fbp1, Gda, Sert1, Calm2, Mlycd, Slpi, Dazap1, Hp, Rnls, Rmdn3, Ppp1cc, Fh, Sec11a, Cyb5a, Slc10a1, C5l1, Nipsnap3a, Prdx2, RGD1564906, Rnf5

Down-regulated or lower (301):
Smim14, Adtrp, Uqcrc2, Chordc1, Adhfe1, Cyp3a18, Slc66a2, Acat1, Prph, Rnf19a, Phb2, Atp5f1c, Tsc22d1, Hexa, Cisd1, Ltap1, Serpina11, Cxcl12, Depp1, Esd, Mat2b, Aldh6a1, Eif5, Tm4sf4, Syvn1,
Pacc1, Ctsf, Ndufb11, Atp6ap2, Snx3, Msrb1, Serpina3c, Psmc2, Pigr, Dnaja2, Rpl10, Pyroxd2, RT1-Da, Selenoh, Cfi, Prodh1, Snx5, Eef1b2, Mrps35, Stac3, RGD1565889, Cmbl, Fetub, Nrep, Dync1li2,
Pex13, Echdc2, Sec23b, Pxmp4, Prdx4, Map2k5, Dus1l, Cdc50a, Ndufa5, Pkig, Cnot8, Mgmt, Azgp1, Ndufa3, Herpud1, Lipc, Ldhal1, Immt, Cpn1, Mgat4b, Tmed9, Lyplal1, Mrps33, Cyp2e1, Spp2,
Nupr1, Urah, Ppa1, Akr1a1, Cops4, C2, Cdo1, Kmo, Lamp1, Glul, Ndufb7, HSD3B, Hrg, RGD1309362, Comt, Stag1, Psme4, Ivns1abp, Rbis, Sdhb, Tram1, Atp5mc1, Cp, Gnmt, Cd302,
Ube2b, Ei24, Isca2, Parp16, Ugdh, Slc40a1, Snw1, Tmem176a, Aadat, Tars1, Apcs, Nudt4, Gcgr, Sar1b, Fez2, Naxd, Bnip3l, Prelid1, Atp5mc3, Serp1, Fabp7, Cyp4f6, Psma5, Kcne2, Acadl,
Pc, LOC120101643, Prr14l, Grhpr, Eif4g2, Ssx2ip, Vtn, Rarres2, Lamp2, Slc38a4, Creld2, Pemt, Mtarc1, Acaa2, Ftcd, Enpp3, Gls2, Ugp2, Rnf10, Bola1, Chmp5, Ubqln1, Serf2, Ahcy, Dnpep,
Rbbp7, Gars1, Rps11, Mrpl16, Kgd4, Pcbp1, Pdia5, Pccb, Hal, Ccdc47, Cops9, Rps15, Sumo3, Adss2, Ethe1, C13h1orf115, Sdf4, Csde1, Alcam, Sts, Zc3h15-ps3, Mogs, Lamtor2, Rida, Ppp1cb,
Serpind1, Ubl3, Srd5a1, Diaph1, Rpl23, Fasn, Dpagt1, Hspa8, Park7, Gbe1, Serping1, Dynlt3, Tcp1, Acly, Pgcka1, Tsku, Rcbtb2, Fcna, Rbm39, Acy1, HIAT1, Txn1, Gck, Insig2, Map4k3,
C4bpa, Baat, Prkd3, Atp5f1a, Arhgef19, Vmp1, Sqor, Cdh17, Ccl6, Hspa5, Cyp2c22, Rps8, Nr1h3, Pxmp2, Uba2, Hsd17b6, Rnase4, Cycs, Pfkfb1, Rnf130, Anapc11, Vegfa, Ndufb5, Pah, Scp2,
Rcl1, Sparc, Tmem183a, Gdi2, Erlin1, Hadh, Rdh7, Mcee, Itih3, Spcs3, Uqcrh, Tspan12, Tmem205, Serpina3n, Mbl1, Ammecr1l, Stmn1, Apoc1, Rab29, Agxt2, Tmcc2, Use1, Itih4, G3bp2, Tgoln2,
Rpl6, Dnase1l3, Cul3, Yipf1, Ppp1r3c, Pklr, Rps19, Laptm4b, Prl3a1, Nit1, Otc, Dgat2, Churc1, Rps20, Asgr2, Selenop, Tmem256, Vkorc1, Zfand6, Cd74, Rps6, Mpc1, Tpt1, Alb, Mal2,
Fbxo9, Exosc5, Kank1, St3gal6, Bzw1, As3mt, Cdh1, Dio1, Clk4, Tmem150a, Chchd3, Khk, Cdv3l1, Vdac3, Rpl39, Pck1, Arl8b, Naa60, Carhsp1, Bkgd, Hmgn1, Hnrnpk, Sypl1, Nnt, Auh,
Hao2
